BRD-K19925255
Homo sapiens, Harmonizome dataset LINCS L1000 CMAP Chemical Perturbation Consensus Signatures

Set type: small molecule perturbation
Association: gene-small molecule associations by differential expression of gene following small molecule perturbation
Measurement: gene expression by L1000 assay

Increased expression (110):
- PSRC1 (proline and serine rich coiled-coil 1)
- ANP32A (acidic nuclear phosphoprotein 32 family member A)
- FADD (Fas associated via death domain)
- LMNB2 (lamin B2)
- TMCO6 (transmembrane and coiled-coil domains 6)
- RCC1L (RCC1 like)
- DDX23 (DEAD-box helicase 23)
- DNPH1 (2'-deoxynucleoside 5'-phosphate N-hydrolase 1)
- ZMYM3 (zinc finger MYM-type containing 3)
- PSMB5 (proteasome 20S subunit beta 5)
- NTHL1 (nth like DNA glycosylase 1)
- ZHX3 (zinc fingers and homeoboxes 3)
- SH2D4A (SH2 domain containing 4A)
- MRPS34 (mitochondrial ribosomal protein S34)
- SRRM1 (serine and arginine repetitive matrix 1)
- NISCH (nischarin)
- UMPS (uridine monophosphate synthetase)
- TRAM2 (translocation associated membrane protein 2)
- JADE2 (jade family PHD finger 2)
- LRRC61 (leucine rich repeat containing 61)
- ARHGEF17 (Rho guanine nucleotide exchange factor 17)
- TBL3 (transducin beta like 3)
- TMEM132A (transmembrane protein 132A)
- BRD3OS (BRD3 opposite strand)
- INTS5 (integrator complex subunit 5)
- PCBP4 (poly(rC) binding protein 4)
- DHX35 (DEAH-box helicase 35)
- EXOSC7 (exosome component 7)
- TSKU (tsukushi, small leucine rich proteoglycan)
- RIC8A (RIC8 guanine nucleotide exchange factor A)
- HPS6 (HPS6 biogenesis of lysosomal organelles complex 2 subunit 3)
- CCND1 (cyclin D1)
- PLPP2 (phospholipid phosphatase 2)
- CAPN1 (calpain 1)
- CBX5 (chromobox 5)
- LRRC14 (leucine rich repeat containing 14)
- PDCD11 (programmed cell death 11)
- AMT (aminomethyltransferase)
- ARL4C (ARF like GTPase 4C)
- RAB26 (RAB26, member RAS oncogene family)
- FLOT1 (flotillin 1)
- ANAPC1 (anaphase promoting complex subunit 1)
- LRP5 (LDL receptor related protein 5)
- BTBD2 (BTB domain containing 2)
- MED22 (mediator complex subunit 22)
- NTF3 (neurotrophin 3)
- SEPHS1 (selenophosphate synthetase 1)
- WNT5B (Wnt family member 5B)
- SALL2 (spalt like transcription factor 2)
- ACIN1 (apoptotic chromatin condensation inducer 1)
- FAAP100 (FA core complex associated protein 100)
- DGLUCY (D-glutamate cyclase)
- NYNRIN (NYN domain and retroviral integrase containing)
- NHERF2 (NHERF family PDZ scaffold protein 2)
- ARAP1 (ArfGAP with RhoGAP domain, ankyrin repeat and PH domain 1)
- EHMT2 (euchromatic histone lysine methyltransferase 2)
- DDX56 (DEAD-box helicase 56)
- TGM2 (transglutaminase 2)
- OTUB1 (OTU deubiquitinase, ubiquitin aldehyde binding 1)
- DHRS1 (dehydrogenase/reductase 1)
- KCND1 (potassium voltage-gated channel subfamily D member 1)
- RPL8 (ribosomal protein L8)
- GTF3C2 (general transcription factor IIIC subunit 2)
- ASIC1 (acid sensing ion channel subunit 1)
- NME3 (NME/NM23 nucleoside diphosphate kinase 3)
- WDR18 (WD repeat domain 18)
- PACSIN3 (protein kinase C and casein kinase substrate in neurons 3)
- KEAP1 (kelch like ECH associated protein 1)
- AP1M2 (adaptor related protein complex 1 subunit mu 2)
- SKIC2 (SKI2 subunit of superkiller complex)
- GOT2 (glutamic-oxaloacetic transaminase 2)
- SCRN1 (secernin 1)
- KANK2 (KN motif and ankyrin repeat domains 2)
- PAAF1 (proteasomal ATPase associated factor 1)
- APOL1 (apolipoprotein L1)
- RBFOX2 (RNA binding fox-1 homolog 2)
- STEAP3 (STEAP3 metalloreductase)
- GBP1 (guanylate binding protein 1)
- FMO3 (flavin containing dimethylaniline monoxygenase 3)
- POLA2 (DNA polymerase alpha 2, accessory subunit)
- LARP4B (La ribonucleoprotein 4B)
- TENM4 (teneurin transmembrane protein 4)
- MOGS (mannosyl-oligosaccharide glucosidase)
- CSTPP1 (centriolar satellite-associated tubulin polyglutamylase complex regulator 1)
- SMUG1 (single-strand-selective monofunctional uracil-DNA glycosylase 1)
- PIAS3 (protein inhibitor of activated STAT 3)
- GALT (galactose-1-phosphate uridylyltransferase)
- KAT2A (lysine acetyltransferase 2A)
- RUVBL1 (RuvB like AAA ATPase 1)
- EFEMP2 (EGF-like fibulin extracellular matrix protein 2)
- AGPAT1 (1-acylglycerol-3-phosphate O-acyltransferase 1)
- LDLRAP1 (low density lipoprotein receptor adaptor protein 1)
- SUOX (sulfite oxidase)
- TUBGCP2 (tubulin gamma complex component 2)
- ATP1B4 (ATPase Na+/K+ transporting family member beta 4)
- NFIX (nuclear factor I X)
- PFKM (phosphofructokinase, muscle)
- KCTD14 (potassium channel tetramerization domain containing 14)
- GCN1 (GCN1 activator of EIF2AK4)
- SART1 (spliceosome associated factor 1, recruiter of U4/U6.U5 tri-snRNP)
- STATH (statherin)
- SENP3 (SUMO specific peptidase 3)
- UBAC1 (UBA domain containing 1)
- TARBP2 (TARBP2 subunit of RISC loading complex)
- C1RL (complement C1r subcomponent like)
- EFNA5 (ephrin A5)
- VPS33B (VPS33B late endosome and lysosome associated)
- XYLT2 (xylosyltransferase 2)
- DRAP1 (DR1 associated protein 1)
- SF3B2 (splicing factor 3b subunit 2)

Decreased expression (154):
TSC22D3 IFRD1 HSD17B7 CHIC2 MEF2A NFIL3 CEBPG SPAG9 CD55 CYP51A1 ATF3 HERPUD1 RGS2 ATF4 HBEGF MSMO1 HSPA13 CSGALNACT2 RB1CC1 DDIT4 MAP1LC3B KCNK1 HBP1 RNF103 SC5D
IDI1 KDM3A CEP15 EIF2AK3 ASNS EIF1 MAFF NR4A3 DNAJB9 DYRK3 BACH1 NRBF2 TMED5 HMGCS1 CTH PELI1 ORC6 LGALSL TIAM1 NR4A1 MACO1 RAP1B ACSL3 UPP1 RNF13
MOAP1 SNRK LDLR CCNG2 MCL1 EIF1B XBP1 SPSB1 DMTF1 SLC3A2 SEL1L CEP135 OSER1 RABGGTB SLC19A2 SLC1A4 CRY1 BTG1 MTHFD2 PEG10 CHAC1 JMJD1C SERINC1 BNIP3L ELL2
MIS12 MIR22HG ARID5B NUP58 RADX HMGCR ZNF473 ODC1 ATP6V1G1 CBX4 DUSP8 IDH3A HSPBAP1 TBC1D15 PAQR3 CGGBP1 LPIN1 IKZF5 NOCT LRIF1 CGRRF1 PNP PANK3 ING1 BHLHE40
HPSE PDZD2 OSTM1 GOLT1B HSPA6 NR4A2 DNAJC6 GPR137B AHI1 ERG28 BCL10 ITCH ACTR10 PTPRE PIGH HECA PKIA ATP6V1C1 OSBPL2 ITSN2 ODR4 PIGA TAX1BP1 HIVEP1 PDCD4
PLEKHM1 PLP1 RAB5A GABARAPL2 ZNF189 SHOC2 ISCA1 CHPT1 ACP1 HSPA5 TM2D3 MOSPD1 ATXN3 GARS1 RMND5A HP1BP3 ZNF165 SNX24 RAB8B TUFT1 ZFP36 UBE2B DNAJB6 CEBPB ERO1B
WIPI1 UGDH TSLIG2 C5orf22
